Organism: Mus musculus
Source: Enrichr library RummaGEO DrugPerturbations 2025
Set type: genes differentially expressed after treatment with a drug or compound
Resource: https://rummageo.com/

Up-regulated or higher (416):
Abat, Dcc, Abcd2, Abcg5, Acp4, Adamts5, Adcyap1r1, Adgra2, Adgre5, Adgrl1, Adra1d, Akap13, Alkal2, Alx4, Amph, Angpt1, Ankrd28, Ankrd34a, Anks6, Ap1s2, Ap3s1, Apcdd1, Apela, Apobr, Arl2bp,
Armcx2, Armcx4, Asap1, Aspa, Aspn, B3galt1, B3galt9, Batf, Batf2, Bdkrb1, Bean1, Bhlhe40, Bicc1, Bin1, Brpf3, C1qtnf1, C1qtnf2, C1qtnf7, Cacna2d1, Cald1, Calml4, Camk2a, Cap2, Capza2, Carmil3,
Castor2, Cav3, Cbfb, Ccdc152, Ccdc170, Ccdc42, Cd160, Cd1d1, Cd302, Cdh18, Cdhr4, Cdyl2, Celf2, Cemip, Cend1, Cep170, Chrd, Cldn9, Clmp, Cnrip1, Col15a1, Col16a1, Col27a1, Col4a1, Col4a2,
Coro2b, Cp, Cped1, Crebl2, Crispld2, Crtap, Ctps2, Cyb5r2, Cyp20a1, Cysltr2, Daam2, Dapk1, Dbh, Dchs1, Dchs2, Dcn, Ddit4l, Desi2, Dgkb, Diaph2, Dio3, Dlgap3, Dnajb9, Dnajc18, Dnm1,
Dpt, Dpysl2, Draxin, Drd1, Ebf1, Ebf4, Eeig2, Egflam, Elfn1, Emx2, En1, Enpep, Enpp2, Esm1, Esr1, Etnk1, Eya4, Fam181b, Fap, Fbxl13, Fbxo33, Fermt2, Fgf2, Fkbp7, Fli1,
Fmo1, Fndc3b, Foxd1, Foxd2, Foxp3, Foxs1, Frmpd3, Frzb, Fyn, Galnt12, Gcg, Gdf15, Ghrh, Gldn, Glis1, Glis3, Gltpd2, Gnaq, Gnas, Gnb4, Gng2, Gng3, Gng8, Gngt2, Gpr153,
Gpr176, Gpr45, Gprin1, Grb10, Grem2, Gulp1, Gypc, Hc, Hcrtr1, Hcrtr2, Hdac7, Hdx, Hif3a, Hmx1, Hoxc10, Hoxc11, Hpse2, Hspa12b, Hspb7, Iffo1, Ifnar2, Igdcc3, Igfbp7, Il12a, Il12rb1,
Il1r1, Inhba, Islr, Islr2, Jam3, Elk3, Kcnj3, Kcnj6, Kcnt1, Kcp, KIAA1755, Kif1a, Kif5a, Lama2, Lamb1, Laptm4a, Larp6, Ldb2, Ldlrad4, Lepr, Lgi2, Lims1, Lin7a, Lpar4, Lrch2,
Lrfn2, Lrp1, Lrrc55, Lrrc58, Maob, Map3k7cl, Map7d2, Marcks, Mcub, Med13, Mef2c, Megf10, Meis3, Mettl24, Mettl9, Mex3b, Mfrp, Mgat3, Mmd2, Mosmo, Mpped2, Msln, Mtfr1l, Mtss2, Mxra7,
Mybpc1, Nalf1, Nav1, Nbea, Ncam1, Ncoa7, Ndfip1, Ndn, Negr1, Nkx6-2, Npr2, Nrk, Nrp2, Nsg1, Ntng2, Ntrk3, Oaf, Obsl1, P2ry14, P3h3, Pabpc5, Pakap, Pax8, Pcdh11x, Pcdh18,
Pcolce, Pde3a, Pde3b, Pde4c, Pde7b, Pdgfra, Phactr3, Phc1, Phf3, Phldb1, Phyhd1, Picalm, Pipox, Pla1a, Plcxd3, Plekhg2, Pofut1, Rbp4, Pou3f4, Ppm1e, Ppp1r1a, Prdm6, Prex1, Prex2, Pkd2,
Prrg1, Prrx1, Prrx2, Prtg, Psma1, Pten, Ptgis, Ptp4a1, Ptx4, Pwwp3b, Qprt, Rab2b, Rab31, Rab39b, Rab3il1, Rarres2, Rasgef1a, Rbms3, Rcn2, Rcn3, Reck, Rftn2, Rhoj, Rnf144a, Robo1,
Rock1, Ror2, Rragb, Rspo1, Rspo2, Rtl3, Rtn1, Runx2, Ryr2, Sacs, Samd4, Samhd1, Satb2, Scara3, Scara5, Scg3, Scrn1, Sdc3, Sec16b, Sec63, Selenon, Sema3g, Sema6a, Septin11, Septin6,
Serinc3, Serp2, Serpinf1, Serping1, Sgce, Sh3bgrl, Sh3glb1, Shisa4, Sla2, Slc17a7, Slc39a14, Slc41a3, Slc5a7, Slc6a1, Slc7a10, Slc8a3, Slc9a5, Slco5a1, Slit3, Slitrk2, Snai1, Sntg2, Sox11, Sox2, Spock1,
Sprn, Sqor, Srpk3, Srpx2, Ssh1, Stmnd1, Stum, Stx1b, Stxbp6, Susd5, Syndig1, Syne1, Syt11, Syt13, Tac1, Tacc1, Tbata, Tbx18, Tcf7l2, Tfpi2, Tgfb1i1, Tgfbr2, Tgfbr3, Tmem100, Tmem132c,
Tmem151b, Tmem178, Tmem26, Tmem47, Tmod2, Tnfrsf14, Tnn, Tor1aip1, Trarg1, Trh, Trps1, Tspan3, Tspan4, Ttc28, Tubb3, Tvp23a, Ube2d3, Ugt3a1, Vash2, Vegfc, Vim, Vstm2b, Vstm4, Vtn, Vwc2,
Wasf3, Wipf1, Wipi1, Wnt9b, Wscd2, Ywhab, Zap70, Zbed3, Zc4h2, Zcchc24, Zeb1, Zfp641, Zfta, Zic1, Zic3, ZNF35

Down-regulated or lower (1354):
Aagab, Aamp, Abca12, Abhd11, Abhd12b, Abhd17c, Abhd6, Ablim3, Abt1, Acaa2, Acad9, Acer1, Acot13, Acot8, Acp3, Acp5, Acsl1, Acsm1, Actg1, Acvr1b, Adarb1, Adcy1, Adgra3, Adgrg6, Adi1,
Adipor1, Adissp, Adora2b, Adrb2, Adsl, Afdn, Aff1, Agrn, Ahcyl2, Ahnak2, Ahsa1, Aimp2, Ajuba, Ak2, Akip1, Aknad1, Akr1a1, Akr1e1, Aktip, Alad, Alcam, Aldoc, Alg14, Alkbh2, Alkbh6,
Alox8, Alyref, Ang, Angptl6, Ank, Anxa2, Anxa7, Aopep, Ap1g2, Ap1m2, Ap3s2, Apex1, Aplf, Apoe, Aptx, Aqp3, Arf5, Arg2, Arhgef12, Arhgef28, Arhgef4, Arhgef5, Arl4c, Arpc1a, Arpp19,
Arrdc1, Art4, Bnc1, Atf3, Atf7ip, Atg101, Atg4d, Atp1a1, Atp1b3, Atp5f1d, Atp5po, Atp6v0c, Atp6v0e, Atp6v1b1, Atp6v1e1, Atp8a2, Avpi1, B3galt6, B3gnt8, B4galnt3, Bacc1, Bad, Bag1, Bag4, Baiap2l1,
Barx2, Bcap31, Bcdin3d, Bckdk, Bcl11a, Bcl2l14, Bcl2l15, Bdnf, Bend5, Bin3, Blmh, Bloc1s1, Bloc1s5, Blvrb, Bnc2, Bnipl, Bok, Bphl, Bpifc, Brap, Brip1, Brms1, Bsg, Btbd19, Btg2,
Bub3, C1ql3, C1qtnf12, Ca13, Cables1, Cacna2d2, Cadm1, Calml3, Calr3, Camk4, Camsap3, Camta1, Capg, Capns2, Cars2, Castor1, Casz1, Cav2, Cblc, Cbr4, Cbs, Cbx8, Ccdc106, Ccdc120, Ccdc181,
Ccdc191, Ccdc27, Ccdc28b, Ccdc51, Ccdc88c, Ccdc91, Ccdc92, CCL21, Ccl27a, Cct5, Cct7, Cd109, Cd164l2, Cd19, Cd24a, Cd5, Cdc123, Cdc25b, Cdc42bpg, Cdc42se1, Cdca4, Cdca7, Cdcp1, Cdh13, Cdh3,
Cdin1, Cdpf1, Cds1, Cdt1, Celsr1, Cep19, Cep70, Cep89, Cfap263, Cfap45, Cfap57, Cgn, Chaf1b, Chchd4, Chchd6, Chd7, Chdh, Chek2, Chit1, Chl1, Chmp2a, Chrna9, Chst13, Chst5, Ciapin1,
Cib2, Cimap1b, Cimap1c, Cited2, Cited4, CKMT1B, Clasrp, Clcn3, Cldn1, Cldn8, Clic1, Clic3, Clip4, Clmn, Cltb, Clxn, Clybl, Cmtm8, Cnksr1, Ccr4, Cnot8, Cnst, Cntnap4, Coasy, Cobl,
Col17a1, Commd5, Commd9, Comtd1, Cope, Copg2, Cops4, Cops7a, Cops8, Coq6, Cpa4, Cracdl, Cracr2b, Crb3, Creb3l4, Crip2, Crip3, Crispld1, Crlf1, Crybg1, Crybg2, Cryl1, Csnk2b, Ctf1, Cth,
Ctnnal1, Ctnnbip1, Ctnnd1, Cuedc2, Cuta, Cwh43, Cxadr, Cxcl14, Cyb561d2, Cyb5r3, Cyc1, Cyp17a1, Cyp2s1, Cyp39a1, Cysrt1, Daam1, Dapk2, Dapk3, Dbi, Dcaf4, Dcakd, Dctn3, Dctpp1, Dcxr, Ddr1,
Ddx39a, Ddx56, Def6, Dennd2c, Dennd2d, Dera, Dexi, Dgka, Dguok, Dhcr7, Dhrs13, Dhrs2, Dhrs7b, Dhx32, Diablo, Diras2, Dlgap1, Dap3, Dlk2, Dll3, Dlx2, Dlx3, Dlx5, Dmac2l, Dmap1,
Dmkn, Dnaaf19, Dnajb1, Dnajb2, Dnajc4, Dnase1l2, Dnase2a, Dnpep, Dnph1, Doc2b, Dpagt1, Gpt, Dpcd, Dpf1, Dpyd, Drc1, Dsc3, Dsg2, Dsg3, Dspp, Dst, Dtd1, Duox1, Duoxa1, Dusp1, Dusp14,
Dusp22, Dusp23, Dut, Dynlt3, E2f2, Ebna1bp2, Ebp, Echdc2, Edn2, Eef1d, Eefsec, Efcab3, Efna1, Efna3, Efna4, Efnb2, Egfl6, Egfr, Egln3, Eif1ad, Eif2b1, Eif2b2, Eif3g, Eif4a3, Eif5a,
Eif6, Eipr1, Elf1, Ell3, Elmo3, Elof1, Emc4, Emp2, Enox2, Epb41l5, Epcam, Epha1, Epha4, Ephx1, Ephx2, Epop, Eppk1, Drc3, Eps8l1, Eps8l2, Erbb3, Ercc8, Erich1, Erlin1, Erp29, Esrp1,
Esrp2, Esyt3, Etfb, Etv2, Evpl, Exoc3, Exoc3l2, Exosc2, Exosc4, Exosc5, Exosc7, Exph5, Ezr, F11r, F2rl1, Faap20, Fabp5, Fah, Fam110a, Fam110c, Fam167a, Fam180a, Fam187b, Fam221a, Fam241b,
Fam25a, Fastkd2, Fat2, Fbl, Fbxl8, Fbxo16, Fcamr, Fcf1, Fcgbp, Fdft1, Fdps, Fermt1, Fgd6, Fgfr3, Fhdc1, Fhip2b, Fhit, Fibp, Fkbp2, Fkbp4, Flnb, Flrt3, Foxi3, Foxp1, Fpgs,
Frem2, Frrs1, Fryl, Fst, FTL, Fut1, Fut2, Fxyd3, Fzd2, Fzd3, Fzd6, Fzd9, Gabrp, Gal3st1, Galnt14, Galnt18, Galnt3, Garin4, Gata3, Gcat, Gclm, Gdf5, Gemin7, Gfra1, Gfra3,
Ggact, Ggt6, Ggta1, Galt, Gid8, Gins4, Gipc1, Gjb3, Gjb4, Gjb5, Gjb6, Glod4, Glrx5, Glt1d1, Gltp, Gna15, Gnb1l, Gng13, Golim4, Gpha2, Gphr, Gpld1, Gpn2, Gpr87, Gpx2, Gramd1c,
Grem1, Grhl2, Grhpr, Grik1, Grip1, Grpel1, Grpel2, Gss, Gstk1, Gsto1, Gstz1, Gtf2f1, Gtf2h3, Guca2a, Guk1, Gzf1, H1f0, H2ac19, Hadh, Hagh, Hcar2, Hdac3, Hddc2, Hdhd3, Hebp2,
Higd1a, Higd2a, Hivep3, Hk2, Hmbs, Hmces, Hmcn1, Homer2, Hook1, Hook2, Hopx, Hoxa2, Hoxa5, Hoxa6, Hoxa7, Hoxb2, Hoxb5, Hoxb6, Hoxb7, Hoxb8, Hoxb9, Hoxc13, Hpgds, Hpn, Hr,
Hras, Hscb, Hspa4l, Hspb8, Hyal2, Id1, Id2, Id4, Idh3a, Ier2, Ier3, Iffo2, Ifitm10, Ifnlr1, Igsf9, Il17b, Il17rb, Il17re, Il1a, Il1f10, Il20rb, Il22ra1, Il31ra, Ildr1, Ilkap,
Inava, Ing4, Ino80d, Inpp5k, Ints11, Ints12, Iqank1, Irf6, Irx3, Irx4, Irx5, Ism1, Isoc1, ISOC2, Itga3, Itga6, Itgb4, Itgb6, Itm2b, Itpka, Itpr2, Itpr3, Itprid2, Jag2, Jmjd7,
Josd2, Jup, Kank1, Katna1, Kcnb2, Kcnh1, Kcnj15, Kcnj16, Kcnk10, Kcnk2, Kcnk7, Kctd15, Kctd4, Kdf1, Rbp2, Khk, KIAA2012, Kif21a, Kirrel2, Klc3, Klf1, Klf5, Klk11, Klk5, Klk8,
Klk9, Klrg2, Kremen2, Krt1, Krt10, Krt14, Krt15, Krt16, Krt222, Krt24, Krt27, Krt32, Krt5, Krt6a, Krtap17-1, Krtcap3, Krtdap, Kyat1, L1cam, Lad1, Lama3, Lamb3, Lamc2, Lamtor2, Lancl1,
Large2, Ldlrap1, Lfng, Lgals12, Lgr4, Lgr5, Lhfpl1, Lhx2, Lig1, Limk2, Lin37, Lin7b, Lipt1, Tbx1, Lmntd2, Lmo1, Lmo4, Lmtk2, Lpar2, Lpar3, Lpar5, Lpcat2, Lrba, Lrguk, Lrrc1,
Lrrc18, Lrrc31, Lrrc42, Lrrc51, Lrrc72, Lrrn3, Lsr, Ltb4r1, Ltb4r2, Lypd3, Lypd6, Lypd6b, Macc1, Macf1, Macroh2a1, Maf, Mall, Map1lc3a, Map3k1, Map3k21, Map3k4, Map7, Mapk13, Marcksl1, Mark4,
Marveld2, Marveld3, Mast1, Mbd3, Mblac2, Mbnl3, Mcat, Mcoln3, Mcrip1, Mdh1, Mdh2, Me3, Mea1, Mecr, Med11, Megf9, Mei4, Mesp2, Mfsd6, Mgmt, Mgst2, Micall1, Micos13, Micu2, Mif,
Mif4gd, Minar2, Mindy3, Mink1, Mmaa, Mmadhc, Mnmip1, Morn2, Moxd1, Mpv17l2, Mpzl2, Mreg, Mrgbp, Mrm3, Mrpl12, Mrpl28, Mrpl37, Mrpl44, Mrpl48, Mrpl55, Ms4a10, Mta3, Mtfr1, Mtif3, Mvb12a,
Mycn, Myh7b, Myl6b, Myo1e, Myoc, Naa80, Napa, Naprt, Nasp, Nat9, Naxe, Nckap5, Ndor1, Ndufa11, Ndufa9, Ndufaf8, Ndufb10, Ndufv3, Nebl, Nectin1, Nek3, Nelfe, Net1, Nfib, Nhp2,
Nhsl1, Nhsl3, Ninj1, Nipsnap1, Nlrc5, Nlrp10, Nme5, Nme6, Nmnat3, Nod2, Myc, Noxo1, Npl, Npnt, Nprl2, Nrcam, Nrip3, Nrm, Nrtn, Nsfl1c, Nt5c3b, Nt5dc2, Nt5e, Ntaq1, Ntf5,
Nubp2, Nudc, Nudt1, Nudt14, Nudt16l1, Nudt2, Nudt22, Nudt8, Nup43, Nxn, Nxt1, Oaz1, Ociad2, Ocln, Odc1, Ogdhl, Id3, Ormdl2, Ormdl3, Oser1, Osgep, Mia, Otulin, Ovol2, P2rx7,
P3h2, Pafah1b3, Pak3, Pak6, Palmd, Papln, Papss1, Paqr5, Paqr6, Pard6a, Pard6b, Pard6g, Park7, Parl, Parp2, Parp8, Patj, Pawr, Paxx, Pbx4, Pcsk4, Pdcd6, Pdgfa, Pdrg1, Pdzd11,
Pdzd2, Pdzk1ip1, Pdzrn4, Pecr, Perp, Pex16, Pex7, Pgap1, Pgap2, Phgdh, Phkg2, Phlda1, Phlda2, Phlda3, Phospho1, Phyhip, Pick1, Pierce1, Pigc, Pigu, Pih1d2, Pik3c2g, Pik3cb, Pir, Pkib,
Pkmyt1, Pla2g3, Pla2g4a, Plaat3, Plbd1, Plch2, Plcxd1, Plek2, Plekha7, Plekhn1, Plet1, Plin2, Plp2, Plpp2, Plrg1, Plxna2, Plxnb1, Pm20d2, Pnkd, Pnldc1, Pof1b, Polb, Pold3, Pole2, Pole3,
Pole4, Polh, Rpa2, Polr2e, Polr3g, Pon2, Popdc3, Pou2f3, Pou3f1, Pou6f1, Ppcs, Ppil1, Ppil6, Ppip5k1, Ppp1ca, Ppp1r11, Ppp1r13l, Ppp1r14b, Ppp1r14c, Ppp1r36, Ppp1r3b, Ppp2r3a, Ppp4c, Prdx5, Prelid1,
Prelid3b, Prickle2, Prkag1, Prkch, Prkn, Prpf3, Prps2, Prr5, Prrg2, Prrg4, Prss16, Prss36, Prss8, Prxl2a, Prxl2b, Psma4, Psma7, Psmb3, Psmb4, Psmb5, Psmb6, Psmb9, Psmc3, Psmc4, Psmc5,
Psmd10, Psmd4, Psmd8, Psme1, Psmg1, Psph, Pter, Ptges2, Ptgr1, Ptn, Ptpn14, Ptpn21, Ptpre, Ptprf, Ptprk, Pus1, Pwp1, Pycr3, Qdpr, Rab11a, Rab11fip4, Rab15, Rab20, Rab38, Rab3d,
Rabepk, Rac3, Rala, Ralgps2, Rapgef4, Rapgefl1, Rars2, Rasef, Rasgef1b, Rasgrp1, Rasl10a, Rassf7, Rassf9, Rbbp8, Rbbp8nl, Rbks, Rce1, Rcor1, Rdh12, Rel, Retreg1, Rexo2, Rfc2, Rfc3, Rfc5,
Rflnb, Rfxank, Rfxap, Rgr, Rgs12, Rhbdl1, Rhbdl2, Rhbg, Rhod, Rimbp2, Cck, Ripk4, Rmnd5b, Rnase1, Rnaseh2a, Rnasek, Rnf144b, Rnf152, Rnf181, Rnf183, Rnf208, Rnf217, Rnf225, Rnf227, Rnf32,
Rnf39, Rnf43, Rogdi, Rorc, Rpain, Rps27a, Rps6ka1, Rps6ka6, Rreb1, Rrm2b, Rsph4a, Rtcb, Rtf2, Rtkn, Ruvbl1, Ruvbl2, S100a1, S100a11, S100a14, S100a16, S100a3, S100a6, S100z, S1pr5, Sac3d1,
Sack1b, Sack1c, Sack1d, Sack1f, Sack1g, Sack1h, Sae1, Samd10, Samd12, Samd5, Sap30, Sars1, Sbsn, Scaper, Scel, Scmh1, Scml2, Scn8a, Sco2, Scrg1, Scube2, Scx, Sdc4, Sdcbp2, Sdhb,
Sdr42e1, Sebox, Sema3e, Sema4a, Sema4g, SERHL2, Serinc2, Serpina9, Serpinb10, Serpinb11, Serpinb5, Sertad1, Sertad3, Aig1, Sf3a3, Sfrp1, Sgk3, Sh2d3c, Sh3bgrl2, Sh3bgrl3, Sh3bp1, Sh3bp2, Sh3rf1, Sh3rf2, Sh3yl1,
Shisa2, Shisal2b, Shld1, Shmt1, Shoc2, Shtn1, SIAH1, Sinhcaf, Sipa1l3, Skap2, Skic8, Slc15a1, Slc16a13, Slc16a14, Slc18a1, Slc18a3, Slc25a13, Slc25a20, Slc25a29, Slc25a38, Slc25a5, Slc2a1, Slc31a2, Slc34a3, Slc35a4,
Slc35f2, Slc35g1, Slc38a2, Slc38a4, Slc39a8, Slc3a2, Slc66a2, Slc67a2, Slc6a4, Slc7a6, Slco4a1, Sltm, Smad9, Smagp, Smim20, Smim22, Smim3, Smim5, Smim7, Smu1, Snai2, Snorc, Snrnp25, Snrnp35, Snrnp40,
Snrpa, Snupn, Sorcs3, Sord, Sorl1, Sostdc1, Sowahc, Sox9, Spag7, Spats2, Spef1, Spg21, Sphkap, Spink2, Spint2, Spmap2l, Spns3, Spout1, Spryd7, Sptbn2, Sptlc3, Srd5a1, Ssr2, Ssrp1, Ssx2ip,
St14, Stambp, Stap2, Stard10, Stard5, Stip1, Ston2, Stox2, Strbp, Strip2, Strn, Stx19, Stx3, Stxbp2, Styxl1, Sult2b1, Sumo3, Syne2, Syngr1, Syt9, Sytl1, Tacc2, Tada2a, Taf13, Taf6,
Taf7, Tagln2, Taldo1, Tamm41, Tango2, Tax1bp1, Tbc1d10a, Tbc1d2, Tbc1d32, Tbc1d7, Tbcb, Tbcc, Tcf19, Tchh, Tdrd1, Tecr, Tekt2, Ten1, Tenm2, Tet3, Tfap2b, Tfap2e, Tgm5, Tgm7, Them5,
Thoc6, Thsd1, Thumpd3, Tiam1, Timcc, Timm17b, Timm50, Tincr, Tkt, Tlcd3a, Tlcd4, Tle4, Tll1, Tm2d2, Tm2d3, Tmed9, Tmem101, Tmem102, Tmem11, Tmem116, Tmem121, Tmem131l, Tmem134, Tmem138, Tmem139,
Tmem141, Tmem147, Tmem154, Tmem171, Tmem184a, Tmem192, Tmem205, Tmem234, Tmem254, Tmem265, Tmem269, Tmem40, Tmem45a, Tmem54, Tmem59l, Tmem79, Tmod4, Tmprss7, Tnfaip8, Tnfaip8l3, Tnfrsf18, Tnfrsf4, Tnk1, Tns4, Togaram2,
Top1mt, TP63, Tpd52, Tpd52l1, Tpd52l2, Tpi1, Tpm3, Tpra1, Trabd2b, Trappc3, Trappc6a, Trex2, Triap1, Trim11, Trim13, Trim2, Trim25, Trim29, Trp73, Trpv3, Trpv4, Trpv6, Tsen34, Tspan8, Tspo,
Tspoap1, Tsr3, Ttc1, Ttc39a, Ttll10, Ttpa, Tuba1b, Tuba1c, Tuba8, Tubb4b, Tufm, Tuft1, Txn2, Txndc17, Txnrd2, Ubr4, Ubxn10, Ucp2, Unc119, Unc79, Upb1, Uqcr11, Uqcrc1, Urod, Usp18,
Usp24, Usp54, Vamp8, Vangl2, Vdac1, Vdr, Vma12, Vps25, Vps26c, Vps28, Vps36, Vps45, Vrk1, Vsnl1, Vstm5, Vta1, Vti1a, Vwa2, Wdr27, Wdr47, Wdr74, Wdr83, Wfdc3, Wnk4, Wnt3,
Wnt3a, Wnt4, Wnt7b, Wwp2, Xpc, Xtbd1, Yif1a, Yif1b, Yipf1, Ypel1, Yrdc, Zfand2b, Zfp146, Zfp185, Zfp2, Zfp296, Zfp414, Zfp664, Zfp706, Zfpl1, Zkscan1, Zmynd12, Znhit1, Znhit2, Znhit6,
Znrf2

Gene list: GSE135705 5 V 3 CORTICOSTERONE MOUSE
Study: GSE135705
